# BC-00-YH62_1uM

Organism: Homo sapiens
Source: Harmonizome dataset NIBR DRUG-seq U2OS MoA Box Gene Expression Profiles
Set type: drug perturbation
Association: gene-drug perturbation associations by differential expression of gene following drug perturbation
Measurement: gene expression by RNA-seq

Dose=1uM, Nocodazole, Tubulin polymerization inhibitors;Tubulin modulator;Antimitotic Drugs;Tubulin polymerization inhibitor targeting TUBA4A, TUBB2A, TUBA1A, TUBA1B, TUBB3, TUBB4A, TUBB4B, TUBB1, TUBB6, TUBA1C, TUBA3E, TUBA3D, TUBB8, TUBB2B, TUBA3C, TUBG1, TUBG2, TUBD1, TUBA8 (Novartis, 4122)

Increased expression (823):
TAGLN, KRT17, CDC20, ATP6V0B, MT2A, HRNR, UPP1, TIMP1, SDC4, CSRP1, PFN1, PDLIM4, TSPO, LINC02762, SMAGP, RHOC, KRT18, EIF6, PLAUR, ARPC4-TTLL3, CD63, PLEC, RANGAP1, CIB1, MYL9,
SLC3A2, SSR3, MRPS34, PCSK7, RPS19BP1, MT1E, RHOF, CLMB, BCL2A1, RPS9, TGM2, NME1, SNRPB, KISS1, PHLDA2, HMGA1, ZYX, KIFC3, RNF145, LSM7, ADRM1, YIF1A, CLIC1, MAPKAPK2, EXOSC4,
ETV4, CSNK2B, CCL3, EXTL3, CCNI, PFDN2, SNU13, RHOG, SH3BGRL3, MAPKAPK3, BOP1, SLC52A2, PHC2, KRTAP2-3, KRT34, RPS15, SPHK1, MDH2, GUK1, CLTB, GAPDH, CUTA, SPNS1, FAU, UBA52,
INSL4, NOC4L, HSD17B10, NOP16, DVL1, ARFGAP1, TMEM147, TIMM13, RUVBL2, AUP1, EIF3G, TOMM40, TM4SF1, ATG101, MAP2K3, MAP7D1, SRMS, GADD45GIP1, PSMB3, SCAMP3, RPS2, GLRX, PPP1R14B, EPHA2, NUDC,
UBTD1, EFHD2, SELENOM, EIF3C, FARSA, TMBIM6, MYL2, IFRD2, YDJC, SYTL3, TIMM50, ZNF593, HGS, C11orf24, DCXR, IL11, PPIB, NTMT1, LAMTOR1, OSBP2, FBL, CIAO2B, ERCC1, SSR4, BOLA2B,
PXDN, MYDGF, PSMB5, AURKAIP1, ZNRD2, NAA10, EIF4EBP1, ESM1, VPS28, EMILIN2, MT1H, PSMD2, NPDC1, TMSB10, TRAPPC3, TRPM2, MFSD2B, HMOX2, SEC61A1, EIF5AL1, PRR9, PRELID1, FOSL1, IRAK1, PUF60,
MTLN, MRPL12, PYCR1, SEMA7A, ARC, ARPC1B, NELFB, COTL1, CD59, GSTO1, LRRC8A, SCYL1, PES1, ZNHIT1, SLAMF9, NOSIP, LMNA, MRPS2, IFITM3, UBE2S, NIBAN2, IMPDH2, ITPA, BCAP31, PGP,
SNRPD2, IL24, PIEZO1, UBB, KCNH8, LY6E, ATAD3B, EMP3, TOMM34, TNFRSF12A, MT1X, NUBP2, TMEM109, IMP4, SERTAD1, LSM10, PRRX2, OCIAD2, MPG, COPE, CORO1C, QSOX1, DLGAP4, INF2, PPM1F,
YRDC, AADAC, TIMM17B, CSNK1E, TPM2, MRPL4, PQBP1, RPL35, AGPAT2, NDUFS7, ALG3, MVP, RNASEK, RPL36, EIF3D, ATP5F1D, NCLN, FXYD5, PIM3, FASTKD4, ILK, MZT2B, SERF2, TMEM160, AVPI1,
EEF1AKMT4, BLOC1S1, RSL1D1, PLOD3, NHP2, TAGLN2, VAPA, TBL3, RRP9, POLD2, GIT1, SMTN, SLC39A13, CDC42EP1, PSMD3, TACC1, COX6B1, RRP7A, LRRC59, MZT2A, VGF, TSSC4, HSPA8, HLA-E, RPL18A,
RPL37, ZNF598, PSMB6, PPIF, PTTG1, LGALS1, HPCAL1, FOXD1, CAVIN1, TRAF4, GRAMD1B, SSR2, MTCH1, RANBP1, NR4A3, WDR1, GRINA, DUS1L, WDR74, SURF4, RBM42, NEDD4L, DESI2, FRMD6, TBCB,
DHX37, UBALD2, FBXW5, POLR2I, ITGA3, SGTA, ACTG2, TRMU, CLUH, PLIN3, PPP1R18, BCAT2, TPI1, SNRPB2, MRPL41, NDUFB9, RPLP2, ARHGAP22, PLOD1, RPS5, CCNB1, NT5C3B, TMEM205, AMPD2, IMPDH1,
C19orf53, BSG, DDX56, GPSM1, RPL28, PIH1D1, KLF16, HSP90AB1, ATG4B, SLC25A39, ASL, PRMT1, NOP10, AP2S1, C19orf33, MYL12B, MRPS25, COMMD5, RNASE1, TRAF1, STOML2, FN1, SLC66A2, ACD, CD151,
RNF181, TNIP1, PLAU, HSPBP1, EVA1A, TADA3, SH2D5, KCNN4, FGF1, PI4KB, FAAP20, TIMM44, TMED3, PSMB2, RABAC1, CTTN, S100A6, TUFM, IDH3G, NDUFV1, S100A9, OAZ1, TAF10, SSNA1, UQCRC1,
RPL18, TXNL4A, SCO2, NOL6, CD44, POP7, POLR3H, ATOX1, BIRC5, FAM174C, DMKN, NDUFB7, SH3GL1, BCS1L, MFSD12, GALE, UCK2, CENPT, RPL31, WWC1, IFITM2, SLC7A5, SSBP4, MRPL52, TRABD,
POTEF, FKBP2, B4GALT2, GPAA1, B3GAT3, REEP5, POLR2C, ARHGDIA, TSPAN4, BAD, SYNGR2, NDUFS8, RUNX1, TANK, POLR2F, POLR1D, CUEDC1, RPUSD1, CHPF, CORO7-PAM16, RPL37A, PTGES3L-AARSD1, DNAJC11, PPY, XAGE1A,
DGKD, NLRP3, IL32, TEAD4, HSPA9, CSRNP1, VMA21, METTL26, ELOB, NDUFA11, NT5DC2, CDC37, MRTO4, FSTL3, MAP2K2, CD320, PLPP2, COX5B, PCBP2, TPD52L2, S100A11, CENPB, GRWD1, RPL29, POLR2L,
ADAP1, SYP, DNLZ, SLC25A21, NOC2L, CD81, RELT, ITM2C, LRWD1, ITGA5, SLC27A4, C5orf46, RFNG, UBE2L3, SLC75A1, MCRIP1, IL18, YKT6, RACK1, MED15, NDUFB8, PITPNM1, DUSP2, C8orf33, IPO4,
DNMBP, GNB2, EMC6, DUS3L, TRAP1, LIMK2, DPH2, TNFAIP1, MGLL, ENTPD6, NFKB2, TROAP, TPST1, WDR46, UROD, RER1, TPRA1, OTUB1, DUSP12, GRK6, MGAT5, NDUFA13, ARMC6, DCTPP1, RALY,
BCL2L12, C8orf82, EHBP1L1, PSMA5, ITGB5, NDUFA3, GPR3, NFKBIE, LAMB3, FRMD4A, GIPC1, ALPL, MIIP, GPATCH4, CST3, TEX261, NSMCE1, MCRIP2, SCG5, SAA2, GSK3A, COL13A1, POLRMT, RNF114, MUC12,
MAF1, SFT2D1, ERGIC3, BRMS1L, E4F1, INTS11, ETHE1, HMG20B, LEPROTL1, COX8A, SZRD1, DDX39A, CLEC11A, GGT1, SCARB1, CORO2B, GOLT1A, SYNJ2, PFDN5, MOGS, PIMREG, MAPK12, GSTP1, ASB1, SLC25A19,
ATP5F1B, CORO1B, KRT15, TRMT61A, EBNA1BP2, TSPAN9, CCDC86, OGFR, EDF1, RAC2, TFPT, BUD31, GTF3C5, ZMAT5, B4GALT3, PLEKHJ1, URM1, POMP, EGFL7, MED22, COPRS, FXR2, EIF2B5, MICOS13, SLC35F6,
PSMC4, TRIB3, MAFF, MLF2, PSMD4, TSPAN17, SLC25A6, COX6A1, SRRT, MFAP5, NOP53, MRPL13, PRPF31, WDR54, DHX30, TMEM158, MYO1E, MICALL1, MAOA, GLIPR1, LDHA, ATAD3A, PEX16, ETNK2, ESRRA,
SLCO4A1, CCT5, RELB, KCNK5, FAM50A, UBE2M, ANOS1, RFTN1, LRRFIP1, CLPTM1, ISG20, PSMG4, PLK3, ABHD14B, ARFRP1, TMBIM1, CCND3, VASP, CTPS1, NSUN5, FLNC, LBHD1, MPST, EXOSC5, FUOM,
ITPR2, PPP1R16A, RPP21, PDPR, CSK, EMD, WDR13, WTIP, TPTEP2-CSNK1E, CLPP, NR2C2AP, EIF1, SLC12A9, GMPPA, SLC20A1, CCT3, TSPAN14, RRP12, NLE1, SMOX, SLC9A1, AKAP8L, BAX, PPP1R15A, EIF3B,
HMCES, ADGRB1, ITPRIP, NANS, PSMB7, TOR4A, MRPL54, MAD2L2, CNIH4, RAPGEF1, CYSTM1, ELOF1, NFKBIB, TMEM171, PSMC3, USB1, SPOCD1, DNTTIP1, RPS6KA4, CLSTN1, RRP1B, BAK1, USP36, PSMB1, YWHAB,
PEA15, TXNL4B, PTRH1, MSX1, HYAL2, ANKRD39, PSMG3, NNMT, ABHD14A-ACY1, EIF3K, TMEM115, AKR1A1, SELENON, LAS1L, SGK1, DDX49, DUSP7, ELOVL1, CNPY2, EXT1, TOMM22, TPGS1, FGF5, LTBR, MUC2,
HSPG2, KCNG1, KATNB1, KLHL11, OTUD5, CDH4, NUDT5, CISD3, AGO2, ROMO1, MANBAL, PSMC5, RUSC2, GTPBP6, EHD1, MRPS15, PLXNA2, NECAB1, ATP5MC1, ALKBH2, GAS2L1, ANKRD52, GDI1, RABGGTA, GPR176,
SF3B5, PLK1, DHX34, CHMP6, DCLK1, TTC9B, ARPC2, MRPL40, ABT1, NRIP3, SNAPC2, CANT1, COL22A1, FLAD1, PLEKHM2, COX7C, CBX6, TGFB1I1, PRMT5, ZMIZ2, CD82, AIMP2, FEM1C, JMJD6, ASB6,
PHB2, MRPS26, TAPBP, NR2F6, MEPCE, AKT1, HBEGF, RAP1GAP2, LZTR1, JMJD8, DDRGK1, KLHL21, TTLL12, SPRR2D, MYL12A, SLC25A22, NRBP1, SLC6A8, SCAF1, FMNL1, COL6A3, SCAND1, FDX2, ZNF554, ZNFX1,
TBKBP1, ISG15, CCDC124, CCL3L1, PSMA7, COPZ1, APRT, FDPS, CLN6, YIF1B, SLC25A38, PTRH2, MOGAT1, BATF3, TMOD1, GPS1, ASPSCR1, LY6K, EHD4, BIN3, CAPN15, TMEM222, AARSD1, PTPRH, PTPRF,
STX1A, DHPS, RPLP1, POMGNT1, SNRPD3, LSMEM2, NCOR2, MLXIP, RAB1B, SYDE1, CDC42EP2, MEAK7, AXL, PRMT7, RP9, CTIF, IL1A, ELP5, PNO1, PLA2G15, SLX1B, SLC5A6, TM4SF19, ANTXR2, TPM4,
SAMD4B, MRPS5, INTS1, SLC19A1, ANKRD13B, FRMD8, COMMD7, TSC22D4, NDUFS5, SORBS3, IER2, TIMM10, VDAC3, SNX8, LRP10, PPP6R1, POMT2, ACTN4, ERVK3-1, CDC34, VSTM1, ATP5ME, DEF8

Decreased expression (725):
TUBB, DHRS2, PCLAF, CLPTM1L, TPM1, TMSB4X, BMP4, EDN2, TPT1, CPA4, ID1, PDLIM1, TRIM16, MCM6, MAGED1, PTMA, GADD45B, RRM2, TUBB2B, TOP2A, STMN1, LOXL4, HSPA1A, EEF1A1, SMIM29,
NDN, TUBB4B, JUND, TUBA3C, GINS2, COL1A1, PLK2, CXCL14, TYMS, ACKR3, HAPLN1, TUBA1B, CAV1, PCLO, SLBP, SERPINE1, FOXS1, EID2B, ANP32E, MELK, VASN, DDX17, TRIR, HNRNPD, CNPY4,
LRIG1, DUT, PLCD1, ARHGEF40, MTHFD2, F2R, IDH2, WDR76, RHOBTB3, ZKSCAN2, GSTM4, TNS3, MCM3, MDK, TPGS2, PLAC8, ARL6IP1, CALM2, ALOX5, GSN, DDIT4, CDKN2C, ERG28, NAP1L1, XPC,
HMGB2, LMCD1, SLC38A2, DEPP1, APOBEC3B, CARHSP1, ANXA10, SMAD7, TUBA1A, TCP11L1, LRRN1, SCD, PRAME, SDR39U1, MAGEF1, KHDRBS1, FOXO6, RBM3, MUSK, DNAJC9, TCEAL2, NXN, RPS12, HMGN2, SOX4,
NREP, SSC4D, SCX, SDC2, CDC6, YWHAH, PINK1, GLS2, TMEM37, DNMT1, ADNP, BEX3, GABARAP, GLIPR2, SERPINH1, MCM5, POLR1A, TUBA1C, C1orf198, BEST1, ADGRG1, TUBB6, IRF2BP2, YWHAQ, CDKN1C,
RCOR3, KTN1, IMPA2, SUMO2, MCM7, HSD17B4, VEZF1, CTSL, XPO1, GATAD2B, WNT11, MAB21L4, TUFT1, AMPH, APLP1, PSAT1, SPARC, PMEPA1, CIAO2A, ANXA8L1, CYB5A, CKAP4, CBX8, FDXR, ABLIM1,
ALDH3B1, TMEM106C, ZXDB, FKBP9, SERTAD4, EPB41L3, ANXA5, CDK2AP1, EID1, SRSF3, MSH2, ELAVL1, KRT10, NDUFS2, TFDP1, PBRM1, ANP32B, LAMA5, AMIGO2, ZNF766, ZMYM3, UCP2, RIMS3, AKIP1, BMP5,
CDK4, NMT2, CHMP4B, ANP32A, CCNG1, ZCCHC3, HNRNPA2B1, DSN1, FEN1, KRT80, EPHX1, SIN3A, SUOX, NFIB, PFN2, SVIP, PLCXD1, RAB43, MAGED4B, SHOC1, ARL4D, PPM1D, NIPSNAP1, GLYAT, CTSH,
RNF187, RMI2, DHX9, LACTB, TMSB15B, CDC42EP3, CBX2, TREX1, CDK1, AKR1B1, DHRS1, GTPBP3, ACAA2, SEPTIN6, E2F2, HBP1, FSTL1, PCNA, PER3, FBXO5, TMPO, TUBB2A, SNRPN, FAM111A, LFNG,
SMAD6, ZWINT, HMGN3, SRSF2, LRRC37B, KPNA2, COL16A1, TRIM32, HADH, CFH, KANK2, MAP1B, CXXC5, ARL3, PGM1, OSBPL9, ARL4C, CMBL, CRIP2, ZBTB5, DNAJC1, KPNB1, DUSP11, MN1, PARD6G,
MICU1, CBX1, CTBP2, SGCB, TMEM271, TSEN34, PAPOLA, ERBIN, HNRNPA0, DIS3L, FANCF, UGP2, PGRMC2, HNRNPK, CITED2, TAF7, IFT52, CCDC34, PHLDB2, PXMP2, SLTM, TMEM14A, AHNAK2, HNRNPDL, PITX2,
SLC12A7, G3BP2, HOXC6, WFS1, KCNMB4, PALLD, HEMK1, ARL8A, BNIP3L, MYH10, TRIM5, DAAM2, EIF4A2, MPLKIP, HNRNPR, SERINC1, CSTF2T, EIF4G2, SND1, PSPH, CDC45, RAP2B, SECISBP2, FHL2, PITPNB,
FN3KRP, TRIM6-TRIM34, LYPD1, SCPEP1, CREB3L1, DONSON, CCDC80, LSM14B, CENPM, ROGDI, TMEM45A, PNMA1, TCF19, NSMCE3, TNNI3, NUDT15, FOLR2, LARP6, KMT2E, TMEM200C, RPL34, PRKD3, HNRNPC, MRPL44, FAM120B,
TSC22D1, CHAF1B, ZNF45, SH3BGRL, CCNL2, TRIM37, STRBP, CBX4, EZH2, FTH1, KREMEN2, BEX4, GLO1, WNT5A, RNF20, SAC3D1, CHMP1B, CKAP5, SLC22A17, MBOAT2, NFKBIA, TTF2, ACO1, NACA, SF3B3,
NPC2, MAPK1IP1L, MARCKSL1, NPPC, QPRT, TMED10, IRS1, IDH1, LDLRAD4, RBFOX2, SH3BP4, HRCT1, RMDN1, RDX, MID1IP1, PRAG1, MAGEA1, PTGFRN, UBE2I, KIF4A, HMGN1, ATP1B1, MTUS1, POLA2, SKA2,
RNF103-CHMP3, IER5, NUCKS1, APPBP2, CARNMT1, KANSL1, UNG, VMP1, PSMD10, ATMIN, CS, NAGA, AP1M2, CENPF, MMP24, S100A10, E2F1, MIEF2, HNRNPF, PDIA4, EEF1A2, TNNT2, ST13, TM2D3, MFAP1,
CAMK4, GSDME, PDIA6, ILDR2, LMBR1, RASGRP2, GXYLT1, TAF9, TIAM2, NCOA2, CSDE1, PIK3R3, PRIM1, SH3BP5, ALDH3A2, NSA2, ZNF529, RBBP8, NEFL, ZNF395, NTM, MSH6, PKIB, SNRNP200, MLLT11,
DPY19L1, CSTF3, CBX5, MPHOSPH9, PGRMC1, UXT, BCOR, RAB11FIP1, CHML, RBM5, SF3B1, MSMO1, RING1, PRPF40A, FECH, CDKN1B, METTL9, HPS4, RBBP4, RPL23A, FANCI, GLIS2, SREBF1, AZIN1, GAS6,
SNX5, TGFBI, ARMH4, TOPBP1, TRA2B, RPL12, ARID1A, ANKIB1, HAUS4, RPS4X, ANKRD10, HMGXB4, ESCO2, STAU1, PSIP1, NFIA, NCOR1, TIMELESS, STAT2, UNK, VTI1B, UACA, MRTFA, CEBPG, RBL1,
AP3M1, CIRBP, C1QTNF2, KCNJ3, FOXN3, ACBD7, OAT, WTAP, PAPSS1, TELO2, SPACA6, COX18, TSPYL1, TGM1, CAPRIN1, MTHFD2L, RTN4R, CACFD1, ISCU, HDAC2, CSDC2, NUP62, RAD21, PPP1CC, EDIL3,
OGG1, ATPAF1, PCBP1, DEPDC1B, TINF2, MRTFB, ATRX, CSE1L, RPS27L, SEPTIN11, RTF1, UBE2C, PIK3IP1, TMEM69, GPR146, RAVER2, TARDBP, TEAD2, ADI1, COA5, CLCC1, GALT, RASA4B, TUBA4A, ITGAE,
SPIDR, CD70, FBXO2, TSPAN6, ARFGAP3, RASSF2, TMEM123, MESD, MXD3, DPYSL3, AP3S1, ENAH, PDK3, TUB, BLMH, CCDC8, RNF213, SGPL1, OTULINL, LIMS1, TGFB2, LSM6, TP53INP1, PIANP, WDFY3,
USP9X, DDB2, CEP70, PRR12, OGA, OLFML3, CCNG2, ZNRF2, RNPEP, MCAM, ZNF568, KLHL5, ADGRD1, DNAJC21, BLOC1S6, CTNNA1, LEPROT, SSRP1, TIMP3, COMMD6, CLSPN, FTO, IGF1R, NEURL1B, HIF1A,
EFNA1, SHMT1, ELF2, PSPC1, TP53I11, FKBP3, DZIP1, REXO2, CA12, DNAJB1, DHX40, ZNF239, TCF12, SUGP2, NHSL2, KHK, YBX3, CHD4, TMPRSS4, PRKRA, ICE2, NYNRIN, HEXIM1, SIVA1, CDKN2D,
WBP1, ZNF627, PCF11, CTSV, EIF2AK2, PSMA4, TBC1D12, ASH2L, BIRC7, ARMCX2, BMS1, MRFAP1, GTF2IRD2B, LMO4, GAMT, MED4, SF3A1, EPDR1, HNRNPA1, MOV10, MMP2, COMMD3, AGTPBP1, KBTBD4, RAB11FIP4,
NPTN, FUNDC2, UBE2V2, ISCA2, AHCYL1, SEMA3B, SLC25A15, PTGES3, POLD3, FMR1, NACA2, NIN, ZC3H11A, PHGDH, GABPB1, GNAZ, MSL3, MAT2B, NR2F2, SOAT2, PPP1R14C, GOLPH3L, MAPK1, PIDD1, PPP4R3A,
JADE1, NCK2, TLN1, ZBED5, HACD3, SEPHS1, SMPDL3B, RLF, NAA35, SFXN1, NCKAP1, PTCH1, OLA1, LYPD6, YAE1, DCBLD1, DNAJB14, NT5DC1, SNAPC1, IL13RA1, NONO, AP3B1, MORF4L1, PARP2, ZMIZ1,
ZBED11, CMAS, ZNF704, WDR82, CANX, SUDS3, ATAD2, COX20, MIS12, SSBP2, MAGEA4, RAD51C, ABHD17B, ZNF580, CENPS-CORT, MGME1, RFK, FZD4, EPS8, PHTF1, VPS45, RAB26, KIAA1671, ACSF2, BRD3,
SMARCA4, PCGF3, RACGAP1, POLA1, USP1, PBX3, CCDC62, PTAR1, CLDND2, SDC1, HNRNPU, PPA1, KIF5C, KLHDC2, RASSF4, TAF11, METAP1, MINDY4, PNN, HDGFL3, DENND5B, TMX1, SEMA3F, CLTCL1, LOX

Link: https://pubchem.ncbi.nlm.nih.gov/compound/4122
